# GSE240444 2 V 1 IDASANUTLIN HUMAN

Organism: Homo sapiens
Source: Enrichr library RummaGEO DrugPerturbations 2025
Set type: genes differentially expressed after treatment with a drug or compound
Resource: https://rummageo.com/

Up-regulated or higher (218):
LIF REV3L APOBEC3C GADD45A TTYH3 RHOC NCKAP1 BTG1 RIPOR2 TRANK1 RUNX3 MFGE8 BLOC1S2 TPO LONP1 CD38 SMPD3 TRIAP1 DGKA PRKCA IGF1R PXT1 AGRN FAM120AOS TNFSF4
NLGN4X ACER2 RRM2B TRIM22 ZNF134 RETSAT LZTFL1 DENND1C CTNND1 FAM169A F11R GPX1 C1D RCBTB2 PITPNM2 AQP3 UTRN TSPAN14 MACF1 CDC50A GIMAP7 SLC7A6 INKA2 MOGAT3 USP49
ATP9A ZNF385A RHOU OR52N4 BBC3 CMBL CD70 CYGB SEMA7A NOTCH3 FBXO22 ARHGAP9 RFX7 TNFSF8 ASCC3 MICALL1 HIVEP3 DHRS3 RGPD3 PLAC8 MOB3A DENND2B HEMK1 TREML1 RGPD4
LYST OSBPL3 DRAM1 F2R TANC2 TANK CLCA2 ZMAT3 BAX SCARA3 PIM2 CROT PTPN20 AEBP2 MAST4 PHLDA3 XYLT1 MDM2 TIGAR KCNJ11 CD7 DCP1B TREML2 IKBIP KCNMB3
TP53INP1 STAT6 COL5A1 SUSD6 PANK1 ZNF395 ANXA4 EMID1 MYO7B RNF19B E2F7 AEN PGLYRP2 CDPF1 POLH SNAI1 FBLN7 TNFRSF10B DRAXIN PLCD3 ID2 LAPTM5 IER5 GIMAP5 VWCE
ALOX5 KITLG MAP4K4 XPC MICAL2 ARHGEF3 ZNF79 DENND2D PLK3 TMEM67 PCBP3 FRMD4A CHI3L2 NEFL TOB1 PRAG1 PYHIN1 IL4R COL1A2 CISH ABCA1 DTX1 APOBEC3H RAP2B CASZ1
SESN1 TM7SF3 EVL HNF1B PPM1D GAL3ST4 DDB2 TNFSF9 PTGER4 SLCO3A1 FSCN1 AFF3 KCNQ2 SOX18 HRH2 ATF3 TMEM68 LONRF2 RORA LRFN2 NOTCH1 FDXR TENT5C PDLIM1 EDA2R
ICOS RGPD1 PLEKHF1 TANC1 MCHR1 TNFRSF10D LOC102724023 ADGRB2 NDUFAF6 AKAP7 PLK2 PRKAB1 SLC28A1 PRSS58 CHRNE ACTA2 ITPR2 PHPT1 RDH10 STK17A STARD4 IRAG2 RGMA ZFP90 SORL1
CLSTN1 FASN TMEM131 PLEKHH3 SNX14 PRMT7 CCNG1 SMARCA1 VCAN CD300A CYP4F3 ADAMTS1 BMPR1B CRYBG2 PRKX SHISAL1 FOXN3 RPS27L

Down-regulated or lower (99):
- ABLIM1 (actin binding LIM protein 1)
- ABTB3 (ankyrin repeat and BTB domain containing 3)
- AEBP1 (AE binding protein 1)
- AK1 (adenylate kinase 1)
- ALDH1A2 (aldehyde dehydrogenase 1 family member A2)
- ATF5 (activating transcription factor 5)
- ATIC (5-aminoimidazole-4-carboxamide ribonucleotide formyltransferase/IMP cyclohydrolase)
- BAHCC1 (BAH domain and coiled-coil containing 1)
- BCOR (BCL6 corepressor)
- CAMKK2 (calcium/calmodulin dependent protein kinase kinase 2)
- CBFA2T3 (CBFA2/RUNX1 partner transcriptional co-repressor 3)
- CCNA2 (cyclin A2)
- CCT8 (chaperonin containing TCP1 subunit 8)
- CD79A (CD79a molecule)
- DBN1 (drebrin 1)
- DHCR24 (24-dehydrocholesterol reductase)
- DNAJC5 (DnaJ heat shock protein family (Hsp40) member C5)
- DYNC1H1 (dynein cytoplasmic 1 heavy chain 1)
- E2F2 (E2F transcription factor 2)
- EBNA1BP2 (EBNA1 binding protein 2)
- EIF3B (eukaryotic translation initiation factor 3 subunit B)
- ENO1 (enolase 1)
- FADS2 (fatty acid desaturase 2)
- FAM111B (FAM111 trypsin like peptidase B)
- FASN (fatty acid synthase)
- FBXO5 (F-box protein 5)
- FLNA (filamin A)
- GLRB (glycine receptor beta)
- GLRX5 (glutaredoxin 5)
- GNL3 (G protein nucleolar 3)
- GOLGA3 (golgin A3)
- GRSF1 (G-rich RNA sequence binding factor 1)
- GSE1 (Gse1 coiled-coil protein)
- H2AC14 (H2A clustered histone 14)
- H2AC4 (H2A clustered histone 4)
- H2BC14 (H2B clustered histone 14)
- H2BC4 (H2B clustered histone 4)
- H3C7 (H3 clustered histone 7)
- H4C15 (H4 clustered histone 15)
- HNRNPA2B1 (heterogeneous nuclear ribonucleoprotein A2/B1)
- HNRNPD (heterogeneous nuclear ribonucleoprotein D)
- HNRNPH3 (heterogeneous nuclear ribonucleoprotein H3)
- HNRNPR (heterogeneous nuclear ribonucleoprotein R)
- HSP90AB1 (heat shock protein 90 alpha family class B member 1)
- HSPA9 (heat shock protein family A (Hsp70) member 9)
- IDH2 (isocitrate dehydrogenase (NADP(+)) 2)
- IL17RA (interleukin 17 receptor A)
- ITGA4 (integrin subunit alpha 4)
- KCNAB2 (potassium voltage-gated channel subfamily A regulatory beta subunit 2)
- KHDRBS1 (KH RNA binding domain containing, signal transduction associated 1)
- KPNA2 (karyopherin subunit alpha 2)
- LIME1 (Lck interacting transmembrane adaptor 1)
- LMNB1 (lamin B1)
- MCM7 (minichromosome maintenance complex component 7)
- MFAP4 (microfibril associated protein 4)
- MMAB (metabolism of cobalamin associated B)
- MMP12 (matrix metallopeptidase 12)
- MTHFD1 (methylenetetrahydrofolate dehydrogenase, cyclohydrolase and formyltetrahydrofolate synthetase 1)
- MTSS2 (MTSS I-BAR domain containing 2)
- MYO1B (myosin IB)
- NUDC (nuclear distribution C, dynein complex regulator)
- PEX5 (peroxisomal biogenesis factor 5)
- PFKP (phosphofructokinase, platelet)
- PHGDH (phosphoglycerate dehydrogenase)
- PIEZO1 (piezo type mechanosensitive ion channel component 1 (Er blood group))
- PITPNA (phosphatidylinositol transfer protein alpha)
- PKN3 (protein kinase N3)
- POLD2 (DNA polymerase delta 2, accessory subunit)
- POLE (DNA polymerase epsilon, catalytic subunit)
- PON1 (paraoxonase 1)
- PRDX2 (peroxiredoxin 2)
- PRKCB (protein kinase C beta)
- RASGRP1 (RAS guanyl releasing protein 1)
- RGS14 (regulator of G protein signaling 14)
- RORC (RAR related orphan receptor C)
- RUNX1 (RUNX family transcription factor 1)
- SCD (stearoyl-CoA desaturase)
- SCN3A (sodium voltage-gated channel alpha subunit 3)
- SEPHS1 (selenophosphate synthetase 1)
- SLC1A5 (solute carrier family 1 member 5)
- SLC43A2 (solute carrier family 43 member 2)
- SLC7A5 (solute carrier family 7 member 5)
- SLIT3 (slit guidance ligand 3)
- SMARCD2 (SWI/SNF related BAF chromatin remodeling complex subunit D2)
- SREBF1 (sterol regulatory element binding transcription factor 1)
- SREBF2 (sterol regulatory element binding transcription factor 2)
- SRSF1 (serine and arginine rich splicing factor 1)
- SSB (small RNA binding exonuclease protection factor La)
- TAGLN2 (transgelin 2)
- TCF7L1 (transcription factor 7 like 1)
- TCP1 (t-complex 1)
- TIMP2 (TIMP metallopeptidase inhibitor 2)
- TLE3 (TLE family member 3, transcriptional corepressor)
- TOX4 (TOX high mobility group box family member 4)
- TRA2A (transformer 2 alpha homolog)
- TUBB (tubulin beta class I)
- UHRF1 (ubiquitin like with PHD and ring finger domains 1)
- WDR5 (WD repeat domain 5)
- ZNF423 (zinc finger protein 423)

Study: GSE240444
